GLI1 INHIBITION HUMAN GSE36855 CREEDSID GENE 643 UP
Homo sapiens, ChEA3 benchmark signatures

Content: genes that go up after a single transcription factor is knocked out, knocked down or overexpressed (GEO study)

Genes (291):
ACBD5, ACSL5, ADAMTS15, ADPRH, AFAP1L2, AGR2, AHNAK2, AKAP1, ANGEL2, ANGPTL4, ANKRD50, ANO9, APOBEC3C, APOBEC3G, ARF6, ARHGAP31, ARHGAP42, ARID2, ARL4C, ARRB1, ASAP2, ATL2, ATP2B4, ATP9A, AVL9,
B3GNT7, BAG2, BCAR1, BCCIP, BCL3, BCOR, BHLHE41, BLTP3A, CABLES1, CD74, CDC25B, CDC42EP4, CDH1, CDH3, CDK1, CFB, CGAS, CHD1, CHDH, CHEK2, CHST15, CILK1, CLDN7, CLMN, CMBL,
CNNM3, CNOT6L, CREB1, CTDSP1, CTDSP2, CTSS, CX3CL1, CXXC5, CYP1B1, DCAF7, DDIT4, DDX60, DENND1B, DENND2D, DENND4C, DNAAF2, DOCK10, DRAM1, EBI3, EDIL3, EEIG1, EEIG2, EEPD1, ELF4, ELFN1,
ELOVL7, EPB41L4B, EPHB4, EPN2, ETS2, ETV6, FAM117B, FAM161A, FAS, FBXL4, FBXL5, FBXO5, FCHO2, FGD6, FHIP2A, FLVCR2, FOXA2, FSTL3, GBP4, GFPT2, GLIS2, GRIN2A, GTF3C2, H1-3, H1-5,
H2BC13, H2BC14, H3C11, H3C12, HAS2, HECTD1, HERC5, HILPDA, HJURP, HOXC13, HYLS1, ID1, IGFBP6, IKBKE, IL4R, IRF1, IRF2BPL, ITGA5, ITGB4, ITGB8, JADE2, JAK2, KCND1, KLF12, KLF3,
KLHDC2, KLHL14, KRT19, KRT80, LAMC2, LCA5, LFNG, LIPH, LITAF, LONRF3, LRCH1, LY75, LYN, LYPLA2P2, MAP3K5, MAP4K3, MATCAP2, MBLAC2, MBOAT1, MIDEAS, MIR147B, MIR155HG, MIR24-2, MIR492, MKNK2,
MMP7, MSH6, MTFR2, MTSS1, MYEOV, NAPEPLD, NAV1, NCAPH, NDST2, NECAB1, NFKBIE, NHSL3, NMRK1, NPY4R, NT5DC3, NTSR1, OPHN1, ORC2, OTUB2, PDGFB, PDK1, PDK3, PEX11B, PGM1, PHF12,
PIK3C2B, PIK3R1, PIM2, PJA2, PLAAT4, PLD1, PLEK2, PLEKHA2, PLEKHF2, PLK4, PLXNB2, PNMA2, PNRC2, PPL, PRICKLE3, PTCH1, PTCHD3, PTPN6, PTPRJ, PYCARD, RAB23, RAB27B, RAI1, RARG, RASA1,
RASD2, RASSF4, RASSF5, RBMS1, RFX7, RHPN2, RIN2, RIPK4, RNF145, RNF19A, RNF217, RRM2B, SASS6, SDC4, SECTM1, SEMA4B, SEMA4C, SERPINB1, SERPINB8, SERPINB9, SFXN3, SH3PXD2B, SIRT1, SLC12A7, SLC16A13,
SLC2A1, SLC37A1, SLC43A3, SLC4A11, SLC66A3, SMC3, SNX33, SNX4, SORBS1, SORL1, SOS2, SPSB1, SPTLC2, ST6GALNAC2, STAT5A, STING1, STXBP5, SYDE1, SYNJ2, SYT1, TBC1D2B, TBC1D8, TBC1D8B, TBX18, TFAP2A,
TFB1M, TGFBR3, THEMIS2, THRB, TIAM2, TLCD1, TLE1, TLE3, TLK1, TMEM117, TMEM144, TMEM229B, TMEM51, TMEM87B, TMPRSS2, TNFAIP2, TNFRSF1B, TNFSF10, TNIP1, TNS2, TNS3, TRAF1, TRAF3IP2, TRIM47, TRIM8,
TRIP10, TRPA1, TSPAN1, TTC21B, TTYH2, UBE2C, UNC5C, VANGL1, VEGFA, WNT7B, ZBTB1, ZBTB25, ZFX, ZMIZ1, ZNF639, ZNF860
